# BRD-K73795883

Organism: Homo sapiens
Source: Harmonizome dataset LINCS L1000 CMAP Chemical Perturbation Consensus Signatures
Set type: small molecule perturbation
Association: gene-small molecule associations by differential expression of gene following small molecule perturbation
Measurement: gene expression by L1000 assay

Increased expression (191):
PRR11, ZNF544, EPN3, TSGA10, SNRPD3, TLR3, NSMAF, GEMIN4, CDCP1, KIR2DL4, RGS12, GSTT2, FBXW12, TMEM177, DAPP1, PSMB8, NANOG, SBSPON, NUP155, ZNF562, NEK3, ZBTB20, IKZF3, CDC14B, POLR1B,
PATJ, MRM2, ROR2, AMACR, TRIM14, SEMA3F, ZNF721, NUDT2, HAUS2, ZC3H4, LY6E, CASP6, ZBED1, CYB561D2, IFIT5, GUCY1A1, KIF18B, GUSBP3, REC8, PVT1, SFMBT1, DHX58, MTAP, IL20RA, KIF13A,
CYP2J2, NBR2, APOL6, GATA2, CASP1, IFIT3, HSF2BP, IL12B, ERCC3, CIAPIN1, PIGL, EOGT, RNF43, TTC12, FAT1, CSF3R, SPTLC3, GNLY, PPP1R26, ATP8B1, SPN, TRIM10, RAD54L2, MEIS2, JHY,
RFPL2, MRPL46, COQ6, TDRD3, MPZL2, LENEP, APOBEC3C, IFIT2, PI15, SLC4A8, WDR73, FGF4, RAPGEF3, PRPF40A, CROT, ACR, THG1L, MRPS34, APOBEC3G, POPDC2, OAZ3, ZNF611, GM2A, PALB2, ZNF8,
CENPX, HMGB1, ALPK1, ZNF160, GPER1, PART1, PTPRK, DNAJC16, SNX29, TFEB, BOLA1, NAA80, DKK4, ACKR4, ZNF701, KIF24, ADAM29, XYLT2, MUC16, ZNF180, TRIM45, HSF4, TAOK1, PSPC1, RARS1,
SLC7A4, UMPS, BTG2, WWC1, PARP2, POLM, ZFP2, NDE1, APOBR, MCM7, LY6G5C, TRIM66, KAT2A, KCNA1, ASMTL, EIF4ENIF1, CCDC102B, SLC6A20, RFNG, NCAPD3, ACTL8, BRCA1, PGAP2, WNT5B, GUCY2F,
MRPS14, MDC1, NFRKB, MCAT, ZNF174, HERC6, OR2J3, HTR4, CDH7, C1QTNF3, TKTL1, OXLD1, DPPA4, GTSE1, PLAAT4, PARP4, CDK5RAP1, TMEM143, ANGPTL4, DIP2A, BRME1, NXPH3, TNP2, FGF20, SLC49A3,
NUP43, PRSS23, CEP57, LINC00474, ZNF74, ZNF205-AS1, ANKRD36, INPP5D, LHX2, CCDC51, CLEC4E, PPEF2, MTCL2, PON2, SH3TC2, SDC1

Decreased expression (197):
HMGCR, TAC3, DHCR7, NFIL3, BCL2L11, BST1, STXBP1, ALDH6A1, TSC22D3, HAS1, ARMCX3, CYP51A1, LSS, TGDS, CHGA, IDI1, KCNK10, CHI3L2, SLC19A2, CLCNKB, HERPUD1, VPS8, KCNG1, EIF2AK3, RAD9A,
MSMO1, DDIT4, STX1A, SNAI1, MTMR14, SERP1, YPEL5, ABI1, HBEGF, XBP1, DNAJB6, SLC9D1, MYL7, ABAT, CLDN5, GFPT2, NAB2, PMP22, KLF9, ULBP1, HMGCS1, CMKLR1, BHLHE40, HBP1, CORO1B,
GAP43, ATP2A2, HAND1, ELMO1, SLC2A3, CLCN3, PJA2, CDK2AP2, CEACAM21, EIF4EBP1, BEX1, FTL, KCNQ1DN, ASNS, STIP1, KCTD12, WDR37, PAMR1, PRPS1, OXSR1, KLHL26, GSN, MAFK, PITX2, RAP2A,
SLC8A2, ZFP36, CTNS, NAP1L3, NR0B2, WRN, PAPPA, FOXO4, KIF3C, KIAA0513, IKZF5, MAPKAPK2, DYRK3, MVD, ARHGEF18, MAP1LC3B, CDKN2D, PLPBP, NEU1, RAB11FIP1, HSD17B7, UAP1, IL6, CDKN2B, FAM131A,
KRTAP1-1, SORT1, ARL8B, SLC25A36, SC5D, OAZ1, ZNF175, PLD3, HADHB, STUM, JUND, ERP44, SYP, TSPAN7, NR4A3, TMEM243, RENBP, IFT20, IL6ST, MSL3, KDM5B, CYTH1, PRKCD, PDIA4, DNAJC6,
CHIC2, MOAP1, ARF1, DENND5A, SEL1L, TMEM97, GYPB, CSF3, CSF2, RNMT, TIPARP, HDAC5, MCFD2, MARCHF3, PDGFRA, PPP2CB, ENPP2, DOK4, STX12, SPTLC2, ATP2B4, RNF11, ITPKB, SLC1A4, SNAPC1,
RRAGD, NDEL1, ICOSLG, SLC12A3, APLP1, PLA2G15, CRYAB, RAB5A, ERP29, GPD1L, TPST2, TLN2, MAN2B1, SHISAL1, TACC1, SPRING1, MBTPS1, HSP90B1, CLCN6, HSPA5, CA11, SHOC2, ZFP36L2, ZBTB18, SREBF2,
SPRR2B, C2CD2L, SLC43A1, ALDH2, RIMS3, SQLE, BCL10, GPX3, ATP2B1, SEC61A1, DDR2, OLFML3, ACTC1, CLIP3, GPR37L1, SERINC1, SARAF, TNNT2, PDIA6, CRELD1, TIMP2, MOSPD2
